# Mexiletine-350 mg/kg in CMC-Rat-Heart-5d

Organism: Rattus norvegicus
Source: Enrichr library DrugMatrix
Set type: genes differentially expressed in rat or human cells and tissues after a compound
Resource: https://ntp.niehs.nih.gov/drugmatrix/

Up-regulated or higher (316):
Abra, Acaa2, Acot13, Acsl1, Acta1, Actn2, Acyp1, Adamts1, Adh1c, Aifm1, Ak3, Akap17a, Akr1c14, Alb, Amfr, Apcs, Apoa1, Apoa2, Apoa5, Apoc1, Apoe, Apoo, Araf, Arl2bp, Arrdc2,
Atad1, Atf3, Atp5f1c, Atp5f1d, Atp5mc1, Atp5pb, Atp5po, Azgp1, Baat, Bfar, Bola3, Bpnt1, Brd2, Btg2, C17h6orf62-ps1, C1h11orf58, C20h6orf136, Cacybp, Capn15, Cav1, Cavin1, Cavin3, Ccdc47, Ccn2, Ccnd2,
Ccng1, Cd36, Cd74, Cdo1, Cept1, Chchd3, Chordc1, Chpt1, Cidea, Cisd2, Ckm, Clic5, Coa5, Cox6a2, Cox7a2l, Cox8b, Cpb2, Cpt1b, Cpt2, Crat, Cryab, Cs, Csrp3, Cyb5a, Cyb5b,
Cycs, Cyp1a1, Cyp1a2, Cyp2c11, Cyp2c6, Cyp2e1, Cyp3a18, Cyp3a23-3a1, Dab2ip, Dars1, Ddc, Ddx1, Decr1, Dek, Depp1, Dgat2, Dhrs7c, Dnaja2, Dot1l, Dram2, Echs1, Eci3, Eef1g, Ehd4, Eif3a,
Eif5, Eif5b-ps1, Emc2, Ephx1, Etfb, Fabp1, Fabp4, Fads3, Fahd2a, Fam162a, Fermt2, Fetub, Fhl1, Fhl2, Fitm2, Fmc1, Fyttd1, Gamt, Gbe1, Gc, Gja1, Glod5, Gnpat, Gpihbp1, Gsta2,
Gstm1, Gsta3, Gyg1, Hacd1, Hadhb, Hfe, Hibadh, Hipk1, Hmga2, Hopx, Hp, Hrg, HSD3B, Hspa5, Hspb6, Hspb7, Hspb8, Hspe1, Idh3a, Ifrd1, Igfbp6, Ilk, Immt, Insig2, Ints13, Ints14,
Isca1, Isg20l1, Itih3, Ivd, Kcna2, Kcnt1, Kdelr1, Klc1, Klf9, Klhl41, Kmt2b, Ldhb, Lhfpl6, Lman1, Lmcd1, Lmod2, Lnx1, LOC120101643, LOC120102456, Lsm5, Ltap1, Mcee, Mdh2, Med1, Mgst1,
Mif, Mrfap1, Mrpl11, Mrpl15, Mrpl45, Mrps14, Mrps18b, Mrps35, Mtus1, Mybpc3, Myl3, Napa, Ndufa10l1, Ndufa3, Ndufa5, Ndufaf8, Ndufb10, Ndufb7, Ndufv2, Nexn, Nisch, Nnt, Nop53, Npm1, Nrbp2,
Nudt3, Nudt4, Oxr1, Pacsin2, Pah, Pccb, Pck1, Pcmtd1, Pdk1, Pdk4, Pdlim3, Pdp1, Pecr, Penk, Perp, Pgk1, Pgrmc1, Phlda1, Pip5k1b, Pitpnb, Pklr, Plaat3, Pln, Plpp3, Plpp7,
Pmpca, Pmvk, Pnpla2, Pon1, Ppp1r3c, Ppp2ca, Ppp2cb, Ppp2r1b, Psma4, Psma5, Psmd2, Ptp4a3, Pxmp2, Qki, Rangrf, Rarres2, Rbis, RBMXRT, Rbpms2, RGD1561181, Rgs5, Rnase4, Rnf10, Rpl10, Rpl10a,
Rpl12, Rpl23, Rpl32, Rps19, Rps20, Rps6, Rpsa, RT1-Da, RT1-DMb, Rtl8a, Samm50, Scaf11, Schip1, Sdhd, Selenop, Septin2, Serpina10, Serpina3c, Serpina3m, Serpina3n, Serping1, Sert1, Sgcb, Slain2, Slc16a1,
Slc25a3, Slc35f5, Slc38a2, Smad5, Snrnp27, Sod2, Sparc, Spop, Spp2, Srgn, Srsf5, Suclg1, Sult1e1, Sypl1, Tagln, Tcp1, Tcp11l2, Tfrc, Tmed2, Tmem126a, Tmod1, Tnfrsf12a, Tnni3k, Tns1, Trim63,
Tsc22d1, Tsc22d4, Txnip, Ube2b, Ubl4a, Ugp2, Ugt2b15, Uqcc1, Uqcrc2, Vdac2, Vtn, Wbp2, Wdr1, Ybx1, Ywhah

Down-regulated or lower (284):
Acadl, Acadm, Acadvl, Acta2, Adam15, Adora3, Afg3l2, Agrn, Akap4, Akr1b1, Alas1, Alas2, Alkbh3, Alpk3, Ankmy2, Ankrd10, Ankrd13a, Anp32e, Ap2m1, Arf4, Arf5, Arhgap21, Arhgef7, Arid2, Atp5f1a,
Atp5mc2, Atp5mc3, Atp6v0b, Atp6v1h, Babam2, Bckdhb, Bri3, Bsg, Bzw2, C1qa, Cavin2, Cbx6, Ccdc141, Ccdc80, Cdc42, Cdk11bl1, Cdkn2c, Cdv3l1, Cep85, Cisd1, Clcn1, Clic2, Clpx, Cltc, Clu,
Cnppd1, Col2a1, Col4a1, Col4a5, Col5a1, Col5a3, Col6a3, Coq10a, Coq3, Coq7, Cox14, Cox5a, Cox7b, Csnk1d, Ctbp1, Ctsf, Cxxc5, Dcn, Ddit4l, Ddx27, Dennd5a, Dhrs11, Dlc1, Dnpep, Doc2g,
Dsp, Dusp11, Dusp7, Dynll1, Efr3a, Egln1, Eln, Fgf9, Flna, Fmo1, Fos, G0s2, Gabarap, Gask1b, Gclm, Gpc1, Gpx3, Gstp1, Hand1, Hcfc1r1, Hhatl, Hk1, Hmg20b, Hmgn3, Hnrnpm,
Hrc, Hspa8, Id1, Id3, Idh3g, Igfbp5, Inpp5a, Itga7, Itgb1bp2, Itm2c, Jade1, Kcnk3, Klc4, Lage3, Lamtor1, Laptm4b, Larp4b, Ldha, Ldhal1, Lgals1, LOC690109, Lsm10, Ltbp4, Lypla2, Lzts2,
Macrod1, Maged2, Map1a, Mbd3, Mdh1, Mfap5, Mfge8, Mpc1, Mpnd, Mpst, Mrpl16, Mrpl17, Mrpl28, Mrps25, Mrps27, Mrps7, Mxd4, Myadm, Mylk3, Mypn, Ndufb11, Ndufb8, Nedd4, Nedd8, Nfe2l1,
Nfe2l2, Nfib, Nlgn2, Nomo1, Npc2, Nptxr, Nr0b2, Nrep, Obscn, Pabir1, Pan3, Paqr6, Park7, Pcolce, Pdia3, Pfdn1, Pfdn5, Pgam1, Phpt1, Pla2g5, Plec, Plekhf1, Plk2, Plxnb1, Plxnd1,
Pmp22, Pnrc1, Poglut3, Postn, Ppa1, Ppfibp1, Ppp1ca, Ppp1cb, Ppp1r18, Ppp1r9b, Prdx2, Prkar1a, Prph, Psmb7, Psmd13, Psme4, Ptgis, Pttg1ip, R3hcc1, Rab11fip5, Ramp2, Rbbp7, Rhoc, Rhot1, Rnf114,
Rnpep, Rpl39, Rpl6, Rps10, Rps15, Rps17, Rps3a, Rps8, Rrad, S100a1, S100a16, S100a4, Scn7a, Scp2, Sdcbp, Sdhb, Sec31a, Selenof, Selenow, Serf2, Sf3b2, Sh3bgr, Slc12a7, Slc25a4, Slc48a1,
Sln, Snx3, Snx33, Sod1, Sorbs1, Sorbs2, Sox18, Sptbn1, St3gal5, Stmn1, Sub1, Sulf2, Tacr1, Tagln2, Tarbp2, Tardbp, Tcf4, Tgm2, Tjp1, Tle5, Tmem147, Tmem204, Tmem256, Tmem38a, Tmem50a,
Tmem82, Tnni3, Tpd52l1, Tppp3, Tprg1l, Tpt1, Trim72, Triobp, Tspan12, Tspan3, Ttc1, Ttn, Tuba1b, Tubb4b, Tubb5, Txn1, Tyrobp, Uba2, Ube2z, Ubl3, Ubr5, Ucp2, Uhrf2, Uqcc2, Uqcrh,
Urod, Vdac3, Vim, Wdr13, Wsb2, Xirp1, Ypel3, Zeb1, Zfp36l1
